Organism: Homo sapiens
Source: Enrichr library LINCS L1000 Chem Pert
Set type: genes differentially expressed after treatment with a drug or compound
Resource: https://clue.io/

Up-regulated or higher (64):
PROS1 CA4 PNLIPRP2 ZNF451 TBXA2R NOS3 ST3GAL6 CLN8 PTK2B ARID5B EID1 COL1A1 CTBP2 PSMD9 TRIM13 CD28 PPP2R3C ADCYAP1 ADM CCL18 DHRS12 RAP1GAP GET1 CAPN6 CCDC106
STK10 NFATC3 CFH CNPY2 APOE CEP72 CHRNG GBE1 BORCS6 ATXN2L SMARCA4 TATDN2 CORO1A LAP3 CRY2 CAPN10 ITGB3 TP53 CLEC4A EPHA3 PUF60 DPM2 HSD17B11 CDC42EP1 FBXO11
AGO2 AOX1 UGDH VAV3 NR2F6 ARHGEF15 CDC40 AURKA PHKB AP2S1 COMMD4 SMC1A APMAP GBX2

Down-regulated or lower (22):
- ACRV1 (acrosomal vesicle protein 1)
- ATP5PF (ATP synthase peripheral stalk subunit F6)
- BEX4 (brain expressed X-linked 4)
- COCH (cochlin)
- COPB2 (coat protein complex I subunit beta 2)
- DAXX (death domain associated protein)
- DNM1L (dynamin 1L)
- EED (embryonic ectoderm development)
- EPB41L1 (erythrocyte membrane protein band 4.1 like 1)
- ID4 (inhibitor of DNA binding 4)
- ITGA2 (integrin subunit alpha 2)
- LINC01565 (long independently transcribed non-coding RNA 1565)
- LPGAT1 (lysophosphatidylglycerol acyltransferase 1)
- MAPKBP1 (mitogen-activated protein kinase binding protein 1)
- MYO1F (myosin IF)
- PLP1 (proteolipid protein 1)
- PLSCR2 (phospholipid scramblase 2)
- POU3F2 (POU class 3 homeobox 2)
- SLC22A1 (solute carrier family 22 member 1)
- SLC29A1 (solute carrier family 29 member 1 (Augustine blood group))
- STAT5B (signal transducer and activator of transcription 5B)
- TDRD3 (tudor domain containing 3)

Set: CPC008 PC3 6H-wortmannin-10.0
